Propylthiouracil
Homo sapiens, Enrichr library LINCS L1000 Chem Pert Consensus Sigs

Set type: genes differentially expressed after treatment with a drug or compound
Resource: https://maayanlab.cloud/sigcom-lincs/#/Download

Up-regulated or higher (245):
ABCG2 ACAA2 ACAT2 ADH5 ADK ADM AGT AHCY AKR1B10 ALDH3A2 ANPEP ANXA6 AOC1 APOC2 ASNSD1 ATP5F1C ATP5MG ATP5PD BBOX1 BHMT2 BMP4 C1QBP CA12 CA2 CAMK2N1
CARMIL1 CCNB1 CCNC CD200 CDC42 CDH1 CEMIP CGRRF1 CHI3L2 CHST15 CKS2 CLDN10 CNBP CNIH1 COL6A1 COL6A3 COL8A2 COMMD10 COMMD8 COX7A1 COX7A2 COX7A2L COX7B COX7C COXFA4
CPB1 CRYBG1 CXCL14 CYB5A CYCS DACH1 DAZAP2 DBI DDX21 DEFB1 DLD DMAC2L DNAJB9 DOK5 EAF2 ECHDC3 EEF1E1 EFHD1 EIF3I EMP2 ENPP2 ERGIC2 ERGIC3 FCGBP FLG
FOS FST GGH GHITM GJA1 GMFB GMNN GOLT1B GOT1 GPM6B GPX3 GTPBP8 HAL HIGD1A HILPDA HPRT1 HSPA8 HTRA1 ID4 IFIT5 IGF1 IL6ST INHBB IPO13 JPT1
KAZN KLK10 KLK11 KLK13 KLK6 KPNA2 KRT23 LDHA LITAF LRRC17 LYPD3 LYVE1 MAN1A1 MAPK13 MAT2B MCM6 MDH1 MIF MMADHC MMD MME MOCS2 MPC1 MRPL13 MRPL22
MRPL33 MRPL35 MRPL39 MRPL42 MRPS16 MRPS33 MT1E MT1F MXRA8 NDP NDUFA9 NDUFB3 NDUFB6 NES NME1 NPM1 NRAS NREP NSA2 OAZ1 OLFML3 OPHN1 OXA1L PCK1 PCNA
PECR PFDN5 PGAM1 PGK1 PHLDA1 PLGRKT PLIN2 PLK2 PLPBP PLS3 PNO1 POLE2 POLR2L PPID PPIF PPP1R3C PPP3CB PRKCH PSMA2 PSMA3 PSMA5 PSMA6 PSME1 PSME2 PTX3
RAB11FIP1 RAB25 RASL11B RBX1 RGCC RHOB RPA3 RPL14 RPL26 RPL26L1 RPL35 RPL39L RPS5 RSL1D1 S100A2 S100A7 S100A8 S100A9 SCD5 SCN3A SDC1 SDC2 SDHD SEC61B SELENOT
SERPINE2 SERPINF1 SET SHB SLC14A1 SLC25A6 SNRPB SNRPG SPATS2L SPON1 SSR1 SSR4 STAT3 SUCLG1 TACSTD2 TAF9 TAGLN2 TCTN1 TFRC THBS2 THY1 TIMM8B TMEM176A TMEM38B TMEM45A
TNIP1 TRAM1 TSPAN31 TSPAN7 TUBB2A TXNDC9 TYRP1 UBE2E3 UGP2 UPP1 UQCR11 UQCRC2 UQCRH UXT VAMP8 VBP1 YWHAE ZFP36L2 ZNF207 ZNF277

Down-regulated or lower (248):
CCL5, KLF13, SLC35D1, CFH, WLS, CEACAM5, TMEM87A, IL7R, CYP1B1, LBH, CRTC3, MVP, PPOX, GSDME, BAG3, NPL, IGF2BP3, RTN1, TCN1, ZDHHC11, GALNT2, CXCL8, GDF15, LY6E, MYH11,
CD40, GREB1, MSRB2, GMPR, CXCL9, HBEGF, GRN, AGR2, CYBB, MBOAT7, LPCAT4, ALDH3A1, MEIS2, PFKM, PTHLH, TBC1D2B, ZYX, GALC, CDK5RAP3, BCHE, CDK19, CXCL2, TSC22D1, PROS1, FUT8,
SNAP23, SCRIB, AKR1C1, AKR1C2, CDIPT, TPP1, PFKFB3, ABCC4, GPD1L, KLHDC10, TCF12, SYNM, KIF14, TSPAN13, GNA15, ZBTB16, ASAP2, WT1, C1QB, MAGEA3, GAREM1, VPS13C, AKR1B1, CHST2, IL6R,
SRD5A1, PAFAH1B1, GOLGA8A, GZMA, RNPEP, TAP1, COL4A6, MED1, STATH, JAK1, FUCA1, PAN2, AKR1C3, AMDHD2, GALNT7, TOB1, FXR1, TGFBI, DAXX, CACNA1D, INPP5A, ACSL3, BRD2, LIMS1, SV2C,
ADGRE5, PIGG, ALCAM, RBL2, ESYT1, CXCL1, IRS1, LIMK2, RNF6, APLP2, KDM3B, SGK1, MAGEA6, NR4A1, SFRP4, GPNMB, SPOCK1, CHD4, CXCL11, OFD1, ATP9A, AHNAK2, SORD, FYN, GLUL,
MSMB, ASXL2, ITGB5, TRPM4, TXNRD1, COL4A5, SLC7A11, RUNX3, CD72, NUDT9, TPBG, NEK9, LAPTM4B, DPF2, IKZF1, CRKL, SELENOP, SERINC5, NIT1, RNPS1, CYFIP1, SLC24A3, PCDH9, MN1, GOLIM4,
LTBP4, KANK2, RNF128, GSDMB, FOXA1, CAVIN3, CSGALNACT1, PSCA, IFI16, CST1, CCNB2, CHST11, NTRK2, PLAUR, SIDT2, ZCCHC14, MAD1L1, GLG1, CD2, CFD, HOXC6, TSC2, JMJD6, C1QA, NUPR1,
GNAI1, CXCL3, TIPARP, RARRES1, KAT2B, TFF1, SPG11, PLA2G7, IFI27, RGL2, SOBP, CEACAM6, UPK1B, MAGEB2, IL1B, IRS2, RERE, E2F2, CUX1, PIR, TRAF3, SNAP25, RASA4, PAX5, APOD,
MAGEA12, AIM2, DGLUCY, BTN3A3, LSS, CRISP3, ST6GALNAC2, DGKD, TENT5A, RNF19B, PROM1, PRKCQ, SMURF1, CXCL10, RTN3, PRSS21, RAB8A, INPPL1, BRD4, GALNT12, WDR37, ITK, CCL8, CCL4, FZD2,
GBP2, PPP1R13B, VAMP1, SLC39A8, AMACR, AKT1, SIGLEC1, PSME4, LAMP1, TAOK3, MTA1, SDCBP, TSPAN8, COPG1, AKAP13, MLPH, KIF5B, FGF13, TFF3, SACM1L, TACC2, FABP4, CD81
